# 44'-Methylenedianiline-296 uM in DMSO-Rat-Primary rat hepatocytes-0.67d

Organism: Rattus norvegicus
Source: Enrichr library DrugMatrix
Set type: genes differentially expressed in rat or human cells and tissues after a compound
Resource: https://ntp.niehs.nih.gov/drugmatrix/

Up-regulated or higher (304):
Abcf2 Acsl4 Adipor2 Adm Adora3 Akr1a1 Akr1b15 Anapc11 Ap1ar Apoa1 Apoc1 Apoe Arfgap3 Arl6ip5 Atf3 Atg101 Atg12 Atp1b3 Atp2b1 Atp6ap2 Atp6v0b Atp6v1c1 Atp6v1f Atp6v1h Bag1
Bag2 Bag3 Banf1 Baz1a Bloc1s2 Brd2 Btbd10 Btf3 Btg3 Bzw1 C17h6orf62-ps1 C18h18orf32 C1galt1c1 Cacybp Canx Casp4 Ccdc117 Ccdc86 Ccl2 Ccng1 Cdkn1a Cdr2 Cdv3l1 Chka Chmp5
Chordc1 Cks2 Clcc1 Cldnd1 Clta Cnn3 Commd6 Copa Cops4 Cox17 Cox5a Cox7a2l Cpeb4 Creld2 Cstb Cul3 Cxcl9 Cycs Cyp2a2 Cyp2e1 Cyp3a23-3a1 Ddx1 Ddx21 Dio3 Dnajb6
Dnajb9 Dnajc3 Dot1l Dusp5 Eef1b2 Eef1g Egr1 Eif2s1 Eif2s2 Eif3a Eif3h Eif4e Eif5 Etf1 Fam162a Fen1 Fhl2 Fkbp1a Fmo5 Fosl1 Gabarap Gadd45a Gar1 Gars1 Gem
Glod5 Gnb1 Golga4 Gpbp1 Grpel1 Gsta2 Gsta3 Hadhb Hbp1 Hdhd2 Herpud1 Higd1a Higd2a HIST1H4B Hmga2 Hmox1 Hspa13 Hspa5 Hspa8 Hspb8 Hspe1 Ifrd1 Impact Inhbe Isca2
Isyna1 Itgb1 Jpt2 Kctd6 Klf4 Klf6 Klf9 Kti12 Lamp1 Lamtor3 Ldhal1 Lman1 Lmbrd1 LOC494529 Lrrfip2 Lsm8 Lyar Mag Maml3 Manf Map2k1 Map2k5 Mapk6 Med10 Mgmt
Micos10 Minpp1 Mrps18b Mrto4 Msmo1 Mthfd2 Mtor Mvd Nap1l1 Ngdn Nlgn2 Nop53 Nop58 Npm1 Nptxr Nqo1 Nsa2 Nup93 Nupr1 Nus1 Oser1 P4hb Papola Pcna Pdcd2
Pdcd6 Pdia3 Pdia4 Pdrg1 Pecr Pelo Pfdn2 Pgk1 Pgs1 Pip4p2 Plekhb2 Plk2 Ppa1 Ppie Ppif Ppp1r15a Ppp2cb Prdx1 Prpf3 Prph Prps1 Psma5 Psmb7 Psmc1 Psmc4
Psmd13 Psmd2 Psmd4 Pts Pum3 Rab5a Rack1 Ran Rbm8a RGD1563521 RGD1565157 Rheb Rnf10 Rnps1 Rpl10 Rpl10a Rpl21 Rpl29 Rpl32 Rpl39 Rpl6 Rps15 Rps17 Rps3a Rps5
Rps8 Rsad2 Rtcb Rwdd4 Rybp S100a10 Sars1 Sdcbp Sdf2l1 Sec11a Sec11c Sec23b Sec63 Secisbp2l Serf2 Serp1 Serpina3c Serpina3m Sertad2 Slc16a1 Slc38a2 Slc3a2 Slc48a1 Slc7a1 Slpi
Snw1 Sod2 Spcs3 Srxn1 Ssr3 Stip1 Stk10 Stmn1 Sts Dst Sypl1 Syvn1 Taldo1 Tardbp Tbca Tbce Tbpl1 Tceal9 Tcp1 Tes Tfg Tgoln2 Timm10b Timm13 Tmed2
Tmem222 Tmem39a Tollip Tpt1 Trim27 Trnt1 Txn1 Txndc12 Ubqln1 Uqcrh Uso1 Usp14 Usp18 Vps72 Vtn Wars1 Wdr12 Yae1 Yars1 Ybx1 Ybx3 Yipf5 Zc3h15-ps3 Zc3h7a Zfand6
Zfp330 Zfp36 Zranb2 Zwint

Down-regulated or lower (296):
Sult1a1, Ddi2, Plbd2, Selenop, Myadm, Aldh3a2, Palm2akap2, Wbp2, Furin, Prr13, Stmp1, Cxxc5, Insig2, Tagln, Flna, Rab11a, HSD3B, Serpina3n, Shfl, Atp5mc3, Glyatl2, Sorbs1, Fth1, Calm2, Serpina10,
Osbpl9, Mpnd, Gstt3, Cdc42, Sephs1, Phlda3, Mbd3, Apoa2, Emc10, Cfl1, Psme1, C2, Pccb, Lgals3, Slc40a1, Cdc50a, Smpd1, Nipsnap1, Gstp1, Nme2, Dynll2, Ccdc47, Ak3, Bsg, Creg1,
Psma6, Abhd17c, Eef2, Xylb, Acta1, Itih3, Alb, Wsb2, Comt, Cnp, Mgat4b, Nherf1, Tnfrsf12a, Nek6, Lcn2, Lyplal1, Mal2, Nedd4, Vps9d1, S100a16, Vps25, Serpinb9, Egln1, Hcfc1r1, Sptbn1,
Mrps7, Ei24, Hmgn1, Gbe1, Slc4a4, Decr1, Stradb, Rab17, Maob, Glul, Cav1, Urah, Samm50, Fads3, Helz2, Ugt2b15, Cd1d1, Tnip1, Pacsin3, Rps6, Glod4, Alad, Hadh, Egln3, Tst,
Ca3, Irf1, Cd14, Rad23b, G3bp2, Hmgn3, Avpr1a, Tmem147, Mtarc2, Tagln2, Rnls, Cyp2c6, Pgam1, Ephx1, Dalrd3, Ctnnal1, Cdh1, Gadd45gip1, Carhsp1, Btbd2, Calm3, Itpa, Usp5, Mtmr11, Pck1,
Tgm2, Arf4, Cp, Eci3, Gpnmb, Bola1, Dstn, Plin3, Proc, Ube2r2, Lhpp, Rhoc, LOC100910973, Ldha, Vmp1, Pyroxd2, Cd63, Cideb, Swi5, Acaa1b, Cyb5a, Pnp, Ndufa5, Cyp1a2, Depp1,
Atp5pb, Dpp4, LOC120101643, Tpd52l2, Tm4sf4, Enc1, St3gal6, Plpp2, Mrps12, Elp2, Mrpl43, Pawr, Nrep, Lurap1l, Agrn, Kcna2, Enpp3, Manba, Triobp, Akr7a3, Nr0b2, Znrf1, Stap2, Immt, Ugp2,
Zfp36l1, Cyp2c22, Wbp1l, Psme2, Myh9, Spp2, Hprt1, Grhpr, G0s2, Tubb4b, Ppfibp1, Psmb10, Ipo7, Adprs, Ywhah, Pah, Msrb1, Eif4e2, Bri3, Havcr1, Pnrc1, Shmt2, Rnf128, Abcb11, Adi1,
Nr2f6, Adh1c, Gclc, Gc, Mgat1, Rbis, Rnase4, Tmem176a, Adtrp, Nsdhl, RGD1564906, Dohh, Cdh17, Il10rb, Hsd3b7, Sephs2, Lsr, Dusp3, Ctsc, Cxcl11, UGT1A6, Wfdc2, Tomm22, Atp5f1d, Use1,
Gstm1, Gda, Dram2, Slc31a2, Hao2, Cdo1, Urod, Acadl, Mgst1, Mrpl17, C13h1orf115, Tceal8, Ctbp1, Tmem223, Pkdcc, Gypc, Ebpl, Acp2, Clu, Dsp, Acta2, Mrpl16, Mpc1, Slc22a18, Lypla2,
Vegfa, Pkp2, Nipsnap3a, LOC100125365, Cldn3, Osgin1, Acaa2, Esd, Ubl3, Ptgr1, Apoa5, Rbp1, Cr1l, Ninj1, Macroh2a1, Rarres2, Cebpd, Pttg1ip, Trappc5, Pdlim1, Tmem43, Cavin3, Tnfaip1, Sorbs2, Selenbp1,
Hrg, Tgif1, Bkgd, Nfe2l2, Ube2z, Dnpep, F5, Sft2d2, Ndufb8, Sdf4, Tpm4, Nme3, Nit1, Ndufs7, Coa5, Tsen34, Ctdsp1, Psma4, Hp, Lamtor2, Csrp1
